Organism: Homo sapiens
Source: Harmonizome dataset Carcinogenome Chemical Perturbation Carcinogenicity Signatures
Set type: small molecule perturbation
Association: gene-small molecule perturbation associations by differential expression of gene following small molecule perturbation
Measurement: gene expression by L1000 assay

Increased expression (473):
CDPF1, IL4R, NUCB2, H2BC21, IER3, TIPARP, TRIB1, FOSL1, EGR1, FHL2, TUBB6, VPS37B, NOL3, MAP7D1, CTSL, PPP2R5E, INPP1, PPP1R15A, CEMIP2, TXNRD1, TUT7, ATF3, EGR3, TUBA4A, TMEM127,
HECTD3, SOX4, LRP10, SERPINE1, TOMM34, SCRN1, CSRNP2, IER5, CD40, CAV1, RRAGC, CDCP1, FOS, JUN, ZNF589, CBX4, ZNF274, NR4A2, TRIM13, SPSB1, KLF4, PRSS16, TERF2IP, FOSB, DHX32,
STRN4, SMIM44, MAPK13, ARHGEF5, PSMD2, TMEM248, DNAJB2, PARP8, FOXI1, BLCAP, SH2B3, ANGPTL2, IER2, ZFYVE26, CSGALNACT2, RHBDF1, MFSD6, GADD45A, PMAIP1, WDR13, FBXO46, SQSTM1, DHRS9, OSBPL2, C2CD2,
LOC102724428, KCTD13, VPS37C, TRIM62, JOSD1, EDN3, CHPF2, GLT8D2, CHIC2, TREM2, GNA15, POLD4, GPR153, RNF39, PHLDA2, SNTB2, PLAU, CLIC2, EHD4, DUSP6, GBP2, MBD1, MAP1LC3B, REXO2, CAV2,
HTATIP2, CYTIP, SMURF1, TOR1B, MOSPD1, MLLT11, CAMTA2, BASP1, ATP6V0D1, ANXA1, IL36R, TESK1, MAP3K11, FRAT1, CAPN1, SLC35F2, UBE2Q1, CRYBG3, LIF, ATP11B, PHC2, DHRS7, GHR, CLK3, TP53I3,
DSE, TERF2, BTG1, TIMP1, RND3, PRDM4, RMC1, PLXDC1, BCL10, G0S2, KCMF1, DRAP1, PIK3IP1, USP3, COQ10B, ARMCX2, CDR2L, BECN1, CNKSR1, CHAC1, IRGQ, NCF2, RGCC, LOC100652777, C5AR1,
WDR44, GPN2, MUC5AC, SCPEP1, ZFP36, EPHA2, IFRD1, ZC3H12A, EEF1A2, PIK3CA, SHB, NOS1AP, CABYR, RTN2, NOTCH1, ZNF79, EFHD2, PRKX, TRIM8, STX4, TMEM140, RNF19B, PDGFA, SEC61G, TUFT1,
KISS1, PANX1, RASL11B, KLF10, ZNF706, STX5, HCCS, ABL2, PHLDA3, ARHGAP22, PELI1, SLC37A1, PLA2G7, TSSC4, RTL8A, NPTX2, BTG2, ULK1, ELMO3, IL15RA, FMNL3, KBTBD2, SYT13, MIDEAS, PRKD2,
ATG14, EHF, CEP15, CYTH2, SCGB1D2, ZNF23, IRAK3, ITPKC, PRR14, AKR1B1, TMEM9B, CBX7, PCDHGA5, NUP58, ITGAV, DCSTAMP, WDR26, FPR3, BTN2A1, KLF3, TIMP2, HS3ST2, SMAD3, PPDPF, B4GALT3,
MEF2B, PPOX, WRN, CCNA1, ABCA12, PDE1A, LY6G6C, CHST15, CDC34, SATB1, APOL1, DNTTIP2, CALCOCO1, ZNF282, GPC1, SLC35C1, CSNK1E, SHC1, STS, ATOSB, CKMT1A, FASN, VILL, HOXB2, ADAM9,
KIF13B, ADA2, DLGAP3, CHRM4, ATG101, RHOC, PFKFB3, SPON2, PTPN1, STX12, RAB9A, ARMCX1, CLDN7, GFOD2, EMILIN2, NUAK1, CD86, NXPH3, ERCC5, TOLLIP, ZFAND5, STIM1, SPRY1, BTG3, ARL14,
SPINT1, LYPD3, CNGA1, KAT2B, DSG2, ELAPOR1, LITAF, SLC2A6, TRIT1, CHST4, CNNM4, TFE3, S1PR5, SMURF2, VWA5A, CPM, VAC14, MEAK7, B4GALT5, CLDN4, SLC24A4, ACOT9, RUNDC3A, ZNF215, TBK1,
H2AC19, DUSP5, S100A11, HSPA6, KDM6B, PPP4R1, WNT5B, PLAUR, CBR1, KLHL21, RASIP1, FAM174B, SNAPC4, ZNHIT2, DNMBP, USB1, CLDN8, ATG2A, CDC50B, PPP1R10, SSX1, RASL10A, HSF4, INHBB, PCSK7,
SERPINB2, ADAP2, NR4A1, ALAS1, PRCC, MUC1, CYRIA, PHKG1, MED9, YTHDF1, WDTC1, ARC, CA5B, TNK1, NT5E, STX1A, IL37, KLF11, VGLL4, RAB3D, KRT5, HSPB3, UBE2G1, CHST7, PLPP2,
ELMO1, MORC3, MKNK2, NR1H2, RAI2, CAMSAP2, NPDC1, TNFRSF6B, SLFN12, AQP3, SLC43A3, MRM3, EMC7, MUC2, HECA, BSCL2, DHX30, RAB33A, FCGR2B, FTSJ1, PPME1, ATG4A, GAL3ST4, ALOX15, CDKN1C,
KAT6A, QSOX1, GAREM1, AHNAK, PFN2, CA7, MLPH, MKLN1, HBEGF, DNAJC17, BLNK, SLC35G2, GBA1, UBAP1, CAVIN1, CKMT2, GOLM1, YBX3, DUSP4, ZNF514, FAM110B, CLTB, ZNF140, KLF2, LY96,
GPRC5D, CTBP2, POLR3E, NFKBIE, VASP, RBPJ, VNN1, RASGRP3, EPHB6, GCC1, AP1G1, KATNIP, CRYBA2, STARD5, FCGR3B, TSC22D3, ZNF304, MYOF, PTK6, SETBP1, TRIM68, VAT1, RAI14, GABARAPL1, MNT,
TTC4, XDH, IQSEC2, APEX2, REC8, FAM3C, TWIST1, INAVA, DAGLA, TAGLN3, RELA, ARMCX3, VOPP1, PLCL2, GUCA2B, GPKOW, ZNF175, CEP170B, NR4A3, RNF103, TFPI2, SLC31A2, PIK3R5, TMPRSS2, INSM1,
SGK1, SCGB2A2, IRF6, CD63, PLTP, GULP1, MARK4, ZNF350, DUSP11, PLA2G4C, INSL5, MARCHF1, TSPAN15, KLK5, SCN3A, ARAF, PPP2R2D, GIMAP4, SMIM40, ACVR2A, PLP2, DOP1B, MMP2

Decreased expression (810):
APOA2, APOH, PECR, ADI1, C5, CCNA2, HADH, S100P, PROS1, KIF20A, FDFT1, RAB4A, MCM3, HMGA2, SOAT2, SLC37A4, DHFR, TOP2A, MRPL12, SLC5A6, NIPSNAP1, B4GAT1, STMN1, PCYT2, YARS2,
PDLIM1, DDC, HMMR, APOM, SERPIND1, PLK1, NNT, SPC25, CDCA3, SLC17A2, EZH2, ADH6, HMGCS1, ADH5, KHK, AHSG, A1CF, TPX2, DLGAP5, DNM1L, DECR2, SERPINA10, MVD, FKBP3, CDC45,
CENPA, APOA1, KIF15, FBF1, TBCE, BIRC5, AKR1D1, DECR1, NUDT6, GNPAT, HACD2, ITIH2, LBR, PAH, PYGL, CPB2, MTTP, CCNB2, EHHADH, OIP5, MBNL3, UQCR10, SRP9, PSME2, FABP1,
CENPE, MDH1, MAGED1, CDC25C, PSRC1, GALE, DCPH1, LMNB1, CDC20, MCM10, PSME1, OSGEPL1, GATA4, GPS1, ODAM, HMGCR, ALDH7A1, RPS4Y1, FBXO5, HSPD1, AGMAT, AGXT, NUBPL, PIPOX, TOMM20,
C2CD5, HIBCH, DUSP9, LIPC, PDZK1, PCBD1, CA5A, SNX5, MRPL48, HPR, RHBG, GPHN, IARS2, PNPLA3, F7, RFXAP, DHCR7, HPD, TTK, RMND1, HJURP, SEC23A, AMBP, MAT1A, SULT2A1,
SERPINA4, APOC3, GCAT, MCM5, HMGB2, EML4, TF, CDKN3, ISOC1, CARHSP1, GDPD5, SERPINA7, UBA52, PCYOX1, ECHDC1, PGM1, ASPSCR1, SLC2A2, GINS2, ATAD2, NUDT1, SORL1, ARMC6, GCDH, DGKH,
POLR1A, SERPINF2, GAS2, CENPN, RPL39, KIF18A, SERPINC1, ABCG5, MOCS2, YIF1A, GALK1, RACGAP1, SULT1E1, GYG2, CEP57, PARP1, CEP131, TIA1, LSM6, SHCBP1, UBA3, ALDH8A1, RFC2, CRLF1, ASPM,
PTTG1, NEK2, ASGR1, CFI, LSM2, KIF23, CENPI, SLC25A13, FGF17, SPAG5, IGFLR1, NHP2, GLDC, PYCR1, CDC6, AGBL5, TAF9B, PSIP1, H2AZ2, GMDS, ACOD1, PHGDH, DUX4, MTHFD1, SLC25A40,
MSMO1, ACY1, SDK2, CLCN5, PHKB, CYP2W1, FAM184A, NUP133, PSMG1, TUBGCP4, SRSF3, ANP32E, VIL1, EPB41L2, NARS2, SIRAL2, C4BPA, NDUFA3, B2M, HSDL2, CKAP2, AHCY, MTCH2, NCAPD2, MBL2,
LOC112694756, DMAC2L, NCAPH, MRPS27, SARS2, HLF, KIF4A, MAD2L1, PCCB, ABCC6, TMEM267, RPS15A, LOC124907090, QPRT, SPDL1, CDH2, PM20D1, SEC31A, PRC1, FTCD, WDR76, NCOA4, CCNF, MKI67, BCKDHB,
UXT, COMMD10, PPID, ALAD, ASH2L, PEPD, RIDA, APEH, TKFC, ACAD10, RSU1, USP48, DNTT, OCEL1, HSD17B7, IDI1, LGR5, CCL16, DONSON, UGT2B10, PLK4, CEP43, ACADSB, SLC27A5, EXO1,
PFDN1, CPVL, ILK, PCDHB12, NUSAP1, DDX46, ASGR2, PIK3R4, RPS23, MED21, KANSL1, IGFALS, TMEM97, KIF18B, ASF1B, RPS27, SFXN1, IPO5, FGL1, RHOB, TENM4, GIPC2, LRBA, GPC3, SLC17A1,
RPH3A, PPP2R5D, DEPDC1, TCTN1, PCLAF, FAAP100, FOXN2, CD164, SMC6, ALDH4A1, SNRNP25, RPL37, CETN2, RPS6KA3, GAMT, AGL, ZDHHC6, RPS5, ERCC2, WWC2, ARL10, TASP1, CENPM, NDUFC1, ZSCAN5A,
COX6B1, KIFC1, PPARGC1A, YEATS4, AKR7A2, ANAPC15, NEIL3, RPL27A, NFIL3, ATP5PD, HNRNPA2B1, RPL30, SCD, MSH3, MRPS30, PDCD5, SNX17, OGDHL, RBMX, HNRNPA3, QARS1, NREP, SLC25A10, LIME1, SLC27A2,
KCNK10, CASP8AP2, AIMP1, SPOCK2, SYT2, NDUFA7, RPL4, PAXIP1, EIF2S3, QDPR, OPA3, NUP43, ERG28, PDHB, COQ3, PHB2, RPL13A, TFB1M, FER, SLC30A10, HAUS4, UBE2C, CHKA, FASTKD5, ORC6,
ABCE1, MCM6, DBF4, DMXL1, GLYAT, SHMT1, ST20-MTHFS, SLC6A2, MEMO1, APOB, LYZ, PCDHB13, CASP3, SUPT16H, AP3B1, RPL11, ZNF384, ARHGEF17, PEBP1, S100B, CDK4, TECR, C8A, CEP63, FAM110A,
EVL, CDK1, AMACR, DUT, KANK1, RAB32, PHACTR2, DHPS, TYR, KCNA5, TSPAN6, ACSL3, GRID1, MLC1, NPM1, CDC23, GALT, LCAT, PPM1H, SMIM10L1, MGST2, ABCD3, SIAH2, U2SURP, ADGRA3,
PRPSAP1, RPL34, C4BPB, GLI1, NUP160, RPL12, NASP, UQCRC2, YIPF5, OGFOD3, ZNF587B, FANCA, TTC31, HACD1, SCCPDH, SULT1B1, MCCC2, GLO1, FAM114A2, PDSS1, FADS2, RPS11, SAA4, SELL, PTCD3,
POLR2I, ALG12, DDX5, GTSE1, G3BP1, MMUT, UQCRC1, TACC3, CPNE2, RNF130, SNX4, ENTPD2, ADPRM, FUT5, MAP3K4, UPB1, POLE2, NTHL1, COL9A3, NFKBIA, ETNK2, HP1BP3, TRMT5, GLUL, SLC22A7,
PDLIM2, SQLE, RFC3, DHX29, APOE, SLC11A2, DCK, TMEM135, LANCL1, EHMT2, ATP5MF, INPP5A, NDUFAB1, IGFBP2, KIF2C, DXO, CRYL1, CAPN7, BAHCC1, WDR18, NELFCD, RPS9, NMD3, MTMR4, CARS2,
POLA1, DLG1, ORM2, CBX3, CEBPZ, COMMD1, SNRPC, ACSM5, DCTN4, CCDC170, LRPPRC, PPA2, FAM169A, SKIC8, MRPS18B, PHOSPHO2-KLHL23, DCXR, GAA, CHAF1B, ALDH6A1, SRSF7, NANOS2, EEF2, RPS13, NUP37,
RPL18A, TMEM230, EXTL2, PIGZ, PAICS, CAMKMT, RPL41, AURKB, RAB33B, HDDC2, TIMM17B, THOC7, NSA2, RPL23A, DHCR24, UGT2B28, CYP51A1, TUBD1, BAG6, MRPL3, TARBP1, SLC26A2, ATP5PF, EXOSC8, PGC,
ACADM, HEATR3, RBP4, TOMM6, ATP5F1C, FCHSD2, HNF1A, PANK3, GRSF1, NCBP2, SLC41A3, SLC7A9, PSMA6, RAB23, HDAC3, MRS2, SLC30A5, GCSH, RESF1, DAG1, EIF4EBP1, ATF7IP2, GPSM2, FBXO31, AKAP7,
CHRNA5, ELOVL2, CYP27A1, ANKRD10, KIAA0586, CARMIL1, MRPS7, PLA2G12A, CLSTN3, WDR12, RPLP1, ATXN7L1, GPER1, POP5, NME4, COX7C, RPL32, CALB1, MYLK, PCDHB3, RMI1, DPH5, RPS27A, BAG4, SESN1,
MAN2B1, BRIX1, SLC2A4RG, NR1I3, COX5B, SERPINA3, EEF1A1, PIGF, MAOB, DSPP, UNG, EIF3L, GSTA4, XRCC5, ANAPC1, PUM2, AK4, LRP5, DNAJC15, RPS18, KCNA4, RFXANK, LLGL2, TFDP1, SMC1A,
THNSL1, UROS, NPR2, GNPDA1, RPS4X, UGT2A3, AQP4, LYRM2, HIKESHI, ERO1A, ECHS1, TARBP2, PSMA3, MSL2, NLRP4, HMGN2, RPS3A, ZNF318, ACAA2, SKA1, AAMDC, GGH, RPL14, RPS17, NDUFB6,
MYL7, MPHOSPH10, FN3KRP, FIRRM, LOC124907012, GMPR2, TEDC2, RPS10, VAV3, PJA2, ELAVL1, SELENOT, RPS26, HNRNPDL, PBK, NEDD8, SMC4, ERC1, ALDH5A1, NEDD4, ST8SIA1, ORM1, RETSAT, RAP1GDS1, ASB7,
VTN, CETN3, PBLD, REV3L, MCUR1, NUDT18, PCP4, FAM168A, RTL10, NUS1, ALDH18A1, IFT88, AMDHD2, RPL36A, HNRNPR, ACOX2, RGN, PNN, KRT33A, SLC25A1, ROCK2, POLA2, ZFP30, ACE2, MLANA,
ZWILCH, SC5D, GIN1, PRKCZ, MSH2, ZNF552, LSM4, CEP55, GDI2, SIRT5, FANCC, RIOK2, RPL9, NDC80, ENDOG, CYP20A1, MAGEA1, PRMT1, SNRPA, IL1RAP, CNOT9, ZNF83, ACO1, SLC47A1, ITPR2,
ASB9, DDX1, RELN, VTA1, SFTPC, CLIC4, SRSF1, NSG2, CENPS-CORT, RB1, NUP210, CLSTN2, SFI1, LIN7C, APBA1, RPS19, EIF4E, ARSL, MCM7, RPL31, IMPA2, CDC40, DAAM1, NOAZFP, MRPL33,
LPCAT3, RCOR3, PRKCB, NDUFAF4, TTF2, ECH1, CDCA4, NDUFS4, B4GALT6, BCLAF1, MPHOSPH9, EIF3K, RAD51D, ATP6V1B2, CREB1, SNTB1, ENO1, OXSM, MYOG, CDK18, TSFM, PLXND1, SMYD3, PALS1, ERCC6L,
RPL6, PTK2, ATAD2B, CDK7, RNF19A, GTF2H5, GNA12, ITGAE, SCAF11, GLT8D1, TMEM14A, DSN1, HMGB3, KIF14, RFWD3, CAPNS1, PLCG1, MTNAP1, GJB1, CXCR3, CPED1, MAGED4B, GATD3, CER1, EPRS1,
KIN, RPS24, H1-0, UBE2NL, GTF2A2, OXLD1, BMP4, PRKRA, NCAPG, CAPRIN1

Gene list: CRCGN015_HEPG2_48H:L20
3,3'-dichlorobenzidine 32.26 um perturbation at 48 h in HEPG2 (Carcinogenome)
